Organism: Homo sapiens
Source: Harmonizome dataset Tahoe Therapeutics Tahoe 100M Perturbation Atlas
Set type: drug perturbation
Association: gene-drug perturbation associations by differential expression of gene following drug perturbation
Measurement: gene expression by RNA-seq

Increased expression (100):
- NLGN1 (neuroligin 1)
- EEF1G (eukaryotic translation elongation factor 1 gamma)
- HMGA2 (high mobility group AT-hook 2)
- ROBO2 (roundabout guidance receptor 2)
- IMMP2L (inner mitochondrial membrane peptidase subunit 2)
- RRM2 (ribonucleotide reductase regulatory subunit M2)
- NHSL1 (NHS like 1)
- ANKRD12 (ankyrin repeat domain 12)
- YAP1 (Yes1 associated transcriptional regulator)
- NR5A2 (nuclear receptor subfamily 5 group A member 2)
- HSP90AA1 (heat shock protein 90 alpha family class A member 1)
- SEMA3C (semaphorin 3C)
- PCDH7 (protocadherin 7)
- ACTG1 (actin gamma 1)
- TRIO (trio Rho guanine nucleotide exchange factor)
- PCDH9 (protocadherin 9)
- RPS26 (ribosomal protein S26)
- WWOX (WW domain containing oxidoreductase)
- KCNQ5 (potassium voltage-gated channel subfamily Q member 5)
- KCMF1 (potassium channel modulatory factor 1)
- TBC1D5 (TBC1 domain family member 5)
- DCBLD2 (discoidin, CUB and LCCL domain containing 2)
- TFPI (tissue factor pathway inhibitor)
- CNRIP1 (cannabinoid receptor interacting protein 1)
- PGK1 (phosphoglycerate kinase 1)
- CCN2 (cellular communication network factor 2)
- HMGA1 (high mobility group AT-hook 1)
- PDGFC (platelet derived growth factor C)
- TENM3 (teneurin transmembrane protein 3)
- FLNA (filamin A)
- ASPH (aspartate beta-hydroxylase)
- CCNL1 (cyclin L1)
- DIP2B (DIP2 acetate--CoA ligase B (putative))
- PFN1 (profilin 1)
- TRA2B (transformer 2 beta homolog)
- EXOC4 (exocyst complex component 4)
- CCSER1 (coiled-coil serine rich protein 1)
- PITPNC1 (phosphatidylinositol transfer protein cytoplasmic 1)
- ARID1B (AT-rich interaction domain 1B)
- RERE (arginine-glutamic acid dipeptide repeats)
- WNK1 (WNK lysine deficient protein kinase 1)
- P3H2 (prolyl 3-hydroxylase 2)
- RPL9 (ribosomal protein L9)
- AGAP1 (ArfGAP with GTPase domain, ankyrin repeat and PH domain 1)
- STIP1 (stress induced phosphoprotein 1)
- EPHA6 (EPH receptor A6)
- CMSS1 (cms1 ribosomal small subunit homolog)
- LDHB (lactate dehydrogenase B)
- NECTIN3 (nectin cell adhesion molecule 3)
- NEBL (nebulette)
- EEF2 (eukaryotic translation elongation factor 2)
- EPHA5 (EPH receptor A5)
- RPS21 (ribosomal protein S21)
- RASAL2 (RAS protein activator like 2)
- GANAB (glucosidase II alpha subunit)
- BMPR1B (bone morphogenetic protein receptor type 1B)
- INTS6 (integrator complex subunit 6)
- TUBA1C (tubulin alpha 1c)
- RPL36 (ribosomal protein L36)
- WDPCP (WD repeat containing planar cell polarity effector)
- ADGRG6 (adhesion G protein-coupled receptor G6)
- RPL23 (ribosomal protein L23)
- LPP (LIM domain containing preferred translocation partner in lipoma)
- DENND5A (DENN domain containing 5A)
- TENT4A (terminal nucleotidyltransferase 4A)
- OLR1 (oxidized low density lipoprotein receptor 1)
- CNOT1 (CCR4-NOT transcription complex subunit 1)
- FGFR1 (fibroblast growth factor receptor 1)
- TGM2 (transglutaminase 2)
- GAPDH (glyceraldehyde-3-phosphate dehydrogenase)
- RPL27 (ribosomal protein L27)
- BABAM2 (BRISC and BRCA1 A complex member 2)
- ERRFI1 (ERBB receptor feedback inhibitor 1)
- R3HDM2 (R3H domain containing 2)
- DOCK1 (dedicator of cytokinesis 1)
- CITED2 (Cbp/p300 interacting transactivator with ED-rich tail 2)
- FAT1 (FAT atypical cadherin 1)
- MED13L (mediator complex subunit 13L)
- LRMDA (leucine rich melanocyte differentiation associated)
- RYK (receptor like tyrosine kinase)
- EHBP1 (EH domain binding protein 1)
- PKM (pyruvate kinase M1/2)
- RPS19 (ribosomal protein S19)
- COMMD10 (COMM domain containing 10)
- COXFA4 (cytochrome c oxidase associated subunit FA4)
- PTK2 (protein tyrosine kinase 2)
- FSTL5 (follistatin like 5)
- NACA (nascent polypeptide associated complex subunit alpha)
- L3MBTL4 (L3MBTL histone methyl-lysine binding protein 4)
- LDHA (lactate dehydrogenase A)
- SRGAP1 (SLIT-ROBO Rho GTPase activating protein 1)
- ERC1 (ELKS/RAB6-interacting/CAST family member 1)
- POTEF (POTE ankyrin domain family member F)
- EGLN1 (egl-9 family hypoxia inducible factor 1)
- GABARAPL1 (GABA type A receptor associated protein like 1)
- TAS2R14 (taste 2 receptor member 14)
- GSE1 (Gse1 coiled-coil protein)
- DIAPH2 (diaphanous related formin 2)
- ERO1A (endoplasmic reticulum oxidoreductase 1 alpha)
- HNRNPA1 (heterogeneous nuclear ribonucleoprotein A1)

Decreased expression (100):
VIM, TMSB10, FTL, HSP90AB1, NPM1, PTMA, YBX1, ALDH1A1, HSPA5, ANXA1, IFIH1, RPS12, MAP1B, AHNAK, ASH1L, STARD4, AREG, CANX, CALM2, TAX1BP1, ZSWIM6, ARL6IP1, HSP90B1, RPS27A, KPNB1,
CSNK1A1, CELF2, PJA2, CCT4, PCM1, SLC7A11, RPS5, PTGES3, MATR3, AKAP9, TXNRD1, NAP1L1, NF1, RPS3, GOLGB1, AFF4, CHD1, OGA, AKAP12, CCT5, EIF1, COPA, ACTR2, DHX36, RB1CC1,
GOLGA4, ARID4B, FBXO11, KDM2A, GARS1, SQSTM1, NPR2, CDK6, RPS6, LARS1, GOLIM4, MMP12, YES1, PARK7, PTMS, DSCAM, CALM1, HNRNPH1, LOC102724023, GJA1, COPB2, HDLBP, JMJD1C, NARS1, KTN1,
TPT1, RPL31, BPTF, YWHAB, EIF2AK1, SEC22A, DKK1, BIRC3, SF3B2, EZR, SEC31A, KDM5A, RTN4, KDM3A, TOP1, TTC3, XRCC5, HSPD1, ZBTB35, CXADR, GLG1, PRRC2C, RPL37A, CLDN1, CCDC47

Set: Glycyrrhizic acid_A-427
Glycyrrhizic acid perturbation in A-427 cell line (Tahoe Therapeutics)
